BRD-K05090634
Homo sapiens, Harmonizome dataset LINCS L1000 CMAP Chemical Perturbation Consensus Signatures

Set type: small molecule perturbation
Association: gene-small molecule associations by differential expression of gene following small molecule perturbation
Measurement: gene expression by L1000 assay

Increased expression (260):
NTSR2, LDAH, RHO, SEZ6L2, PCDHB8, LOXL3, TEDC2, CLCN2, ANXA5, TIAM2, DRD5, MLNR, UBE2D2, ZNF814, PDIA3, SOX18, CLDN17, INPP1, MYDGF, TRAIP, RNF114, NHERF4, ISOC1, ALDH4A1, OR11A1,
NEIL3, RAB21, DAPP1, RAP1B, OVOL1, RFX1, GALR2, TRIM15, SLC25A5, PDYN, LNPEP, GNS, WNT6, GJA5, ASRGL1, PDE6A, CENPQ, CCND3, TUBG1, CCT2, HS2ST1, TRAM2, ATG3, EIF2B2, HDAC3,
KCNB1, E2F1, KLF4, MRPL41, FAM153A, TSEN34, SEPTIN2, PTGER4, EMX1, COPS8, SKA1, CDH7, GINS4, DUSP11, AAMP, KCNK13, SAMD4B, ADPGK, ATN1, ILKAP, NMUR1, AP4E1, PCMTD2, DIDO1, DTYMK,
EXO1, SERPINA6, GDF9, BZW2, PDZK1, ISOC2, SRY, SMARCC1, CBX2, HSP90B2P, SIGMAR1, ACTL7A, FUT7, PIGL, GJA3, MAB21L4, OSBPL2, RAB5IF, DOT1L, SNRPA, PDLIM2, EIF4E2, SOSTDC1, CCDC40, C10orf95,
GNAI2, MC4R, HOXD9, PSME2, MBD2, GTF2E1, AGGF1, USP13, PLA2G2F, PNOC, NPM3, POLM, CSNK1G1, H4C1, GHSR, PCDHGB4, RS1, NPBWR2, NAPA, CNTN6, KLF6, KCNF1, MRPL16, MYO19, LALBA,
SEC23A, MDH2, CHAF1B, RPUSD2, CEP76, POLQ, DNAH17, TMEM143, PARPBP, SLC5A2, GPR173, BCL2L10, TAS2R13, CFAP46, IL12A, CACNA1C, MC3R, GFM1, NSG1, EPHB4, STK25, U2AF1, TFAP2A, IRF2, DISC1,
CDC6, PGPEP1, RPL28, TREX2, STK4, ALOXE3, ADARB2, ARPC2, PPIL6, MYO7B, STIMATE, AANAT, PRRG2, DHRS11, RGS20, SLC13A4, GJB5, DUS2, ALOX15B, PCDHA6, SHCBP1, ZBTB33, KLK5, KCNA10, SOX14,
PACC1, ZNF839, HMOX2, LRCH4, GDPD2, PRDX6, DCTD, HOXC5, ADISSP, PTENP1, GCM1, LRRFIP1, CWF19L1, GALT, PSME1, C2orf72, IL12RB1, PRRG3, ADH5, ZNF3, LILRA3, SPINT3, RASA4, INCENP, BLCAP,
PPDPF, PAX3, PCDHA3, UCKL1, LGALS14, PITPNM3, IL22, CSE1L, VGLL1, PILRA, POLR3G, RUFY2, S1PR5, PROCR, EMX2, PTGER3, ADAM29, CAND1, ZNF549, H4C7, FKBP5, FASTKD4, TARS2, CDH9, OGDH,
ERF, CD200, IQCB1, WNK1, ALDH1A2, ATXN2L, ASIC2, MOCS3, H1-1, HOXA11, JUN, BLVRA, ZKSCAN1, ARRB2, FAM222B, CCNH, WNT3, ERGIC2, LLPH, SOCS2, PKLR, RAD51, IL2, PSMD1, ZNF629,
UBE2S, SERPINB7, NDUFS3, YWHAB, HIBCH, SLC6A11, CHRM4, FSCN2, HELLS, CBFA2T3

Decreased expression (210):
ANKRD49, DAPK2, LPAR2, CXCL2, CCDC93, SOD2, ZNF253, MAN1C1, LTF, LGALS8, NID2, MAGI2, TENM4, ACAP1, BIRC3, OXSR1, VLDLR, SQSTM1, PLPP3, TRAF1, RELB, CSF1, NFKB1, RGS16, IL6,
LCN2, ICAM3, GEMIN8, ZNF43, TSC1, AMPD3, GFPT2, CD3D, CRTC3, UST, SETMAR, ARID5A, INPP4A, AGL, TSR2, KLHL26, TRAF3, ZNF85, DENND2B, SOCS1, RPS25, ALOX5AP, SLC7A2, HHAT, DRC8,
TSPAN15, STEAP4, KRT38, HPGDS, PPFIBP2, VAMP4, TP53BP2, LARP6, NTRK2, C1S, ZNF468, ICAM1, HIVEP2, TNIP2, ZNF639, VASH1, CNGB3, ITGAV, FBRS, ARHGAP5, COL4A1, ILF3, SRPRB, SLC11A2, TADA3,
SERPINH1, TSEN2, PANX1, UGCG, TNFAIP3, TBC1D9, PHF11, THNSL2, IGHMBP2, ANO10, LTB, NCF4, PTPN4, ATP13A1, CSRP2, FAM193B, CD247, GAL3ST4, CYLD, CD177, BCL3, NAV2, FERMT2, ENDOD1, UBE3C,
HTRA1, RCAN2, MMP9, CX3CL1, ALG8, SLC26A4, SSX1, GJA1, FAM13A, ARL2, SEMA5A, DUSP3, CEP295, ARL8B, HBB, PPP3CC, ZC3H12A, LDAF1, ABCB7, SCRN3, TRPC1, ADARB1, IGBP1, CAPG, EIF2AK3,
QTMAN, ITGA9, ZNF443, GSTM4, NCKAP1, KAT7, SERPINB1, TTC28, FOXE1, PAIP1, PDP1, CA11, SENP6, SMARCD3, MKRN2, GOLGA2P5, METTL18, C1QTNF1, BACE1, KIF4A, CASP9, MEGF9, GALNT7, RAB13, THAP12,
FAM50B, RAB8A, SUMO4, ZNF93, MMP8, ZNF195, TRIM24, PLEKHB1, PDE1A, LINC01278, RBM41, PDE5A, TMEM135, IL1RAPL1, ARHGEF12, H1-6, TNFSF15, NR1D2, NQO2, MINDY1, VEGFA, CD53, HSPB8, KCNS3, SOCS3,
SELE, TRH, MBTPS1, SLC16A2, CHMP7, WIPF1, RRN3, AGO3, MORC4, C5, EXD2, IGLL1, ANKRD12, RAB1B, TNFRSF14, DENND1B, BPI, ENC1, S100A7, GZMK, PGLYRP1, LMF1, RPL6, SMURF1, STAC,
ARPC4, ABCA1, HLA-F-AS1, ME3, ZFX, MYO1D, NONO, ZCWPW1, CSF2, FAM32A
